Organism: Mus musculus
Source: Enrichr library RNAseq Automatic GEO Signatures Mouse
Set type: genes differentially expressed between conditions of a GEO RNA-seq study

Up-regulated or higher (250):
Evi5l, Nt5c1a, Ptpn9, Sacs, Grhl1, Tle4, Slc39a6, Blcap, Prmt2, Lamb2, Ldb1, Serpine1, Fnbp1, Dst, Ube2h, Bcorl1, Trim35, Tdrd7, Phka1, Mark4, Hs3st1, 1700020L24Rik, Agpat2, Kif5c, Sox21,
Megf8, Rcan3, Ndrg1, Ankrd27, Maff, Esyt1, Fhdc1, Ankrd50, Erln, Btrc, Psapl1, Smox, Gsap, Ier3, Nab1, Fosl2, Slc6a9, Prnp, Slc44a2, Chst15, Atp6v0a1, Slc38a2, Ly6g, Cyp1b1, Nfe2l3,
Ckap4, Chac1, Cdsn, Dnajb2, Pof1b, Lratd1, Spry2, Sema4d, Rarg, Dusp7, Pip5k1a, Arid5a, Cyp11a1, Ankrd13d, Rdh10, Cd99l2, Celsr1, Snx33, Kctd11, Lamc1, Dstyk, Zfp772, Slc45a3, Madd, Fxr2,
Tcim, Dyrk1b, Cpt1a, Ptpra, Rnf41, Nmt2, Dmkn, Btbd10, Ppp2r2d, 6430548M08Rik, Fmnl3, Rusc2, Fgfbp1, Hk1, Zswim8, Irgq, Rcan1, Tiam2, Areg, Rap1gap, Las1l, Clk3, Hps6, Dennd4c, Scarb2,
Tnfrsf10b, Atf4, Plin2, Plekhn1, Zwint, Rapgef1, Acsl3, Mal, Adgrl2, Ethe1, Emp1, Rcor1, Nfic, Hspa4l, Mapk11, Itgb7, Peds1, Map4k2, Gdi1, Hpcal4, Vangl1, Capn10, Prex1, Slc2a1, Gpatch2l,
Sowahc, Sqstm1, Tiparp, Csrnp1, Tgfb1, Dzip1l, Zdhhc8, Dusp5, Unc13d, Ripk3, Arl14ep, Sema3c, Ildr1, Foxj2, Acsbg1, Fzd6, Natd1, Brd2, Ttll7, Ly6m, Slc25a4, Pofut2, Tbcc, Tecpr1, Socs1,
Eps15l1, Mapk6, Sertad1, Pfkfb3, C2cd2, Creb3, BC022687, Tmt1a, Zfand2a, Gpr160, Mecp2, Plcd3, Arl6ip5, Pja2, Xiap, Rab11fip4, Ndrg4, Tsc22d1, Fndc3b, Ttc39a, Fkrp, Trim29, Phldb1, Col18a1, Capn1,
Perm1, Timp2, Osbpl8, Plod1, Atp6v0a4, Tbc1d16, Bcor, Ccdc92, Gpat4, Ptgs2, Jun, Tecpr2, Cbarp, Wwtr1, Aqp3, Ahr, Mthfr, Pdk4, Nlgn2, Ttll1, Osbpl5, Aff4, Insyn1, Sema7a, Krt79,
Pvr, Stk38l, Prdm8, Bicdl1, Kremen1, Fsd1l, Stoml1, Nudt18, Ppfia1, Cnppd1, Mthfd2, Phc1, Sgk1, Unc5b, Wdr47, Camsap2, Jdp2, Tgfa, Slc48a1, Mmp28, Frmd6, Spire1, Lypd6b, Far1, Chpf2,
Angptl4, Mfsd6, Arid3b, Arhgap10, Cyth3, Il1rn, Ppp3cc, Rrad, Slc22a15, St3gal3, Mtmr6, Rnf19b, Bace1, Pcnx4, Stam, Chst14, Med13l, Tmem40, Nrip3, Cdk17, Klrg2, Vldlr, Cnn2, Pla2g15, Pacsin3

Down-regulated or lower (249):
Slc6a7, Hopx, Ihh, Pdzd8, Abhd17c, Dennd5b, Ifngr1, Mmd, Pde3a, Slc16a13, Whrn, Rgs3, Mlxipl, Dio1, Cxcl5, Prr5, Tmem238l, Slc29a1, Tinag, Arhgef19, Ephb4, Pklr, Foxp1, Prdm16, Pycr3,
Sh3rf2, Pcdhac2, Cox19, Cdx2, Rcbtb1, Adamtsl5, Nadsyn1, Ldah, Gdpd5, Mrpl15, Dcbld1, Lhx6, Spmip3, Abi3, Il34, Nectin1, Muc13, Nol8, Zc3h12d, Ampd2, Ggact, Farsb, Mrps31, Tmem41a, Sema4a,
Plcb3, Nid2, Myrf, Coprs, Prkg2, Etfbkmt, Igf2bp3, Cd38, Ttr, Kif21b, Bsn, Tmt1b, Capn8, Tspan1, Irf1, Clic6, Pcyt1a, Calm2, Mycn, Tsen2, Dnm1, Irak2, Ccp110, Wdr12, Clrn3,
Frat2, Slc19a1, Arhgef2, Mcoln2, Prorp, Plcl2, Sema6b, Abca1, Kcnk10, Hnf1a, Apex1, Ggta1, Trim72, Tmem268, Shmt1, Ptprh, Cfb, Ttc22, Acot11, Id3, Prom1, Ccdc116, Btnl4, Rdh13, Rasa4,
Inpp5j, Eps8l2, Rwdd2b, Pgap4, Impa1, Ppa1, 1110059E24Rik, Nufip1, Gpr35, Pak1, Tmem150b, Akap9, Anks4b, Brpf3, Bco1, Clip2, Pdcd11, Syde2, Mob2, Gpatch4, Ak2, Cdhr5, Akap19, Wipf3, Gnl3,
Dnaaf1, Igsf23, Ppip5k2, Trim40, Il33, Tmem25, Slc16a1, Duoxa2, Alpi, Slc39a10, Pgap6, Gsdmd, Slc39a4, Lnx1, Tle6, Unc5cl, Pla2g12b, Gata6, Cbx7, Batf2, Cracd, Cables1, Rnd3, Cdx1, Pkdcc,
Tmem253, Lta4h, Ttc16, Gucy2c, Sdad1, Fzd7, Dennd2b, Oaf, Gvin-ps3, BC025446, Tmem54, Gvin5, Myo15b, Sec16b, Pycard, Eps8l3, Cox10, Adamtsl4, Kifc3, Wipf1, Nfatc3, Myo7a, Hpca, Nid1, Mtfp1,
Irf8, Ptcd2, Fam43a, Dgkz, Cdc25a, Myb, Rorc, Hsd3b3, Rnf32, Baiap2l2, Pptc7, Slc39a14, Depdc7, Slc6a8, Mab21l4, Abcb1a, Cdip1, Gimd1, Rilpl2, Lyve1, St6galnac2, Ggt6, Tnfsf4, Trim31, Arhgap44,
Timm10, Cyp2d34, Slc25a15, Epb41l3, Tbc1d1, Ddi2, Nsun2, Ppargc1b, Myrfl, Tob1, Edn3, Irag1, Bcl11b, Akap7, Ttyh2, Mtus1, Afap1l1, Slc7a7, Wdr43, Cx3cl1, Lrp4, Clca4a, Pik3c2b, Ifi27l2b, Pnp2,
S100b, Cluh, Fcgrt, Abhd11, Gvin1, Gas2, Mlec, Map3k14, Adora1, Jaml, Itga1, Nlrc4, A1cf, Nol4l, Bdh1, Arrb1, Smim33, Lzts3, Relb, Nr1i2, Ivns1abp, Ppp1r14d, Acox2, Nfib

Gene list: Regenerative Landscape Organoids Bulk GSE134755 4
Study: GSE134755
